Organism: Homo sapiens
Source: Harmonizome dataset LINCS L1000 CMAP Signatures of Differentially Expressed Genes for Small Molecules
Set type: small molecule perturbation
Association: gene-small molecule associations by differential expression of gene following small molecule perturbation
Measurement: gene expression by L1000 assay

Increased expression (66):
1060P11.3, ABCA8, ACACB, ADGRG2, AQP3, AUTS2, BASP1, BCHE, BEX1, CBR3, CD3D, CLU, COL1A1, COL3A1, CP, CRABP2, CRIP1, CRYAB, DCN, EPHX1, EZR, FBLN1, FYB1, GAS1, HES1,
IFNGR1, IQGAP2, ITK, ITM2A, JADE1, KLRK1, LUM, MAGEA3, MT1M, NEFH, NFIL3, NNMT, NR4A2, OLFM1, PLAAT4, POSTN, PPP1R3C, PRKCQ, PROM1, RARRES1, RASGRP1, RGS1, RGS2, RGS4, RPS4Y1,
RUNX3, SCGB2A1, SLA, SLC26A2, SLC2A3, SNAP25, SYT1, TMEM47, TNS1, TPBG, TRBC1, TSC22D3, TSPAN13, VCAN, XYLT1, ZEB2

Decreased expression (30):
- CTSH (cathepsin H)
- CDCA4 (cell division cycle associated 4)
- P3H2 (prolyl 3-hydroxylase 2)
- DUOX2 (dual oxidase 2)
- CHIC2 (cysteine rich hydrophobic domain 2)
- JUN (Jun proto-oncogene, AP-1 transcription factor subunit)
- INHBA (inhibin subunit beta A)
- TNS3 (tensin 3)
- SPINT2 (serine peptidase inhibitor, Kunitz type 2)
- FILIP1L (filamin A interacting protein 1 like)
- G0S2 (G0/G1 switch 2)
- TFF1 (trefoil factor 1)
- PDGFA (platelet derived growth factor subunit A)
- EREG (epiregulin)
- DKK1 (dickkopf Wnt signaling pathway inhibitor 1)
- FST (follistatin)
- ARPP19 (cAMP regulated phosphoprotein 19)
- PLEK2 (pleckstrin 2)
- GADD45B (growth arrest and DNA damage inducible beta)
- SERPINE1 (serpin family E member 1)
- CNPY3 (canopy FGF signaling regulator 3)
- PLAU (plasminogen activator, urokinase)
- F3 (coagulation factor III, tissue factor)
- DKK3 (dickkopf Wnt signaling pathway inhibitor 3)
- HMGA2 (high mobility group AT-hook 2)
- EFNB2 (ephrin B2)
- CCN1 (cellular communication network factor 1)
- AREG (amphiregulin)
- SCG5 (secretogranin V)
- FOSL1 (FOS like 1, AP-1 transcription factor subunit)

Set: BRD-K49328571_dasatinib_MCF10A_3_h_1.11_um
